17beta-estradiol_human_U2OS osteosarcoma cell line_GDS1094_ligand:45
Homo sapiens, Enrichr library Ligand Perturbations from GEO

Study: GDS1094
Set type: genes differentially expressed after treatment with a ligand
Resource: http://www.ncbi.nlm.nih.gov/geo/

Up-regulated or higher (332):
PSMA2, TUBGCP2, MEF2A, PRDX2, LPL, MT1X, SLCO2A1, CHCHD2, CYP1A1, MAPRE1, PSMB7, LPXN, ULBP2, CD300C, CKB, RHOC, GCH1, PTS, MARCKSL1, UFD1, TAX1BP1, LAMC1, DHCR7, APBB1, CANX,
PAK4, PPIH, RGS10, SNRPG, PLOD2, CST1, CYC1, CHPT1, ACP6, DHX15, RPL18, ATP5MF, GPS2, MORF4L1, WNK1, UBE2S, PSMA3, UBE2D3, LOX, CLDND1, BCR, RBP4, PBK, SERPINB6, CLCN4,
HMOX2, CRKL, MAPKAPK2, PPIA, BIN1, RPL41, SLCO4A1, ATP6V1B2, CST4, ARL3, GJB3, GNB2, ARPC1B, MMP12, GHITM, PRDX6, IKBKG, NEU1, DYNLT1, NDUFS2, BLVRB, EIF4G2, TRA2B, JUND, LPAR1,
GSTO1, RGS19, TNPO3, PTMA, TESK1, SLC10A3, AFF1, LAPTM5, MLST8, GDI1, SLC6A3, COL18A1, ZMYND11, TACC1, GAA, UBA1, UPF1, PDLIM2, CD59, SLCO2B1, GABARAPL2, COX5A, HSPA1B, SEM1, MEA1,
ABCG2, RPL36AL, ACTG1, CHST8, EPHX1, ACO2, AGPAT1, YBX1, CAPN2, NCF2, DDX5, LTBP1, LSS, CMKLR1, TMED2, NR2F6, RTN2, MCL1, OAZ1, PPP1R13L, CLTC, DNAJA1, BAG1, GPER1, CEBPB,
PTTG1IP, LAMP1, C3, ITPK1, NPR2, PPP1R11, PTPRM, CCN2, VWF, PDLIM3, PHF11, PRCP, STAT6, GTF2A2, ZBTB18, SERPINE2, AKAP1, TUBA1A, NFIL3, NHERF1, IGF2R, RCE1, MAGEB2, ALPP, RAB5IF,
SRP14, DDX17, RHOQ, LRPAP1, MT2A, PLIN2, HSP90B1, RASGRF1, PCM1, WDR1, CASP7, SEC61G, LY6E, SLC25A5, ATP6V1D, ERH, RPL23A, MGST2, KRT19, ITPR3, PRC1, GNAI3, HLA-B, MDH1, HOMER2,
PABPC1, STUB1, TWF2, MDK, ARPC5, MAP2K1, IL32, HAX1, NFKBIA, ABCB1, RRM2, LGALS1, ETFB, CELSR2, FST, HK1, PSMD2, COX6C, FKBP4, COX17, CYCS, GTF3A, SEC61A1, GABBR2, GPC1,
RAB1A, NR1D1, IGHMBP2, STK24, HLA-C, B2M, CYP19A1, RAB11A, CNNM4, GRHPR, EPB41L2, ALDH2, VAMP7, EXT2, CFL1, CA12, CLIC3, MYRF, GAS6, PABPC3, RAB36, TFF1, ISG20, NDUFA6, PLOD3,
TARS1, RPL27A, FLII, ACTN1, GAPDH, CALCOCO2, F13A1, SLC6A8, TMBIM6, CBFB, KLRC1, PPIB, PERP, SLC75A1, CCND1, MUC1, HSPB8, TNIP1, ATP6V0B, ROCK1, SDCBP, HLA-G, ILK, MAFF, RALA,
GALNT1, SELENOW, SKP1, RPL37A, GCLM, IDH2, RNF14, CEBPD, PHC2, SEMA3F, DCXR, TP53I3, PAPSS2, TOP2A, ATP6V0C, MED27, TPBG, EDF1, ARF4, MAD1L1, CTSZ, ST3GAL1, ATP1B3, MORF4L2, SDF2L1,
BLMH, HUWE1, INPP5A, RPLP1, SDC4, MAP1LC3B, FDXR, SERPINA1, PAPSS1, MYL6, RPS28, TPP1, CDK1, HSD17B4, CLEC2B, ABCD3, BUD31, ACADVL, SLC7A5, PTP4A2, CST3, ZWINT, ARPC1A, PSMC2, IL13RA2,
LAPTM4B, KPNA2, CLEC4M, ACOX2, DYNLL1, PTPRF, C4A, SELENOT, JAK1, ABCA3, CD9, IFT27, HPCAL1, GTF2IP1, ATP5F1E, DCTN6, MPC1, PTTG1, ARF1, RPS6KA2, UBB, CTBP1, LSR, DHRS9, HLA-A,
COX8A, UBE2C, CLIC1, TBCA, MLF2, TNFRSF12A, ANXA11

Down-regulated or lower (268):
ABLIM1, ADGRG1, ADSL, AHCY, AIMP2, ALCAM, AMPD2, ANXA1, ANXA10, ANXA2, APEX1, ARL4C, ARL6IP5, ATIC, BANF1, BCL2L1, BEX3, BMP4, BMP5, BTF3, CADM1, CALM3, CAPNS1, CAV1, CCDC85B,
CCN1, CCNG1, CCT2, CCT3, CD151, CDK4, CITED2, CLU, CNBP, CNN1, CNN3, COL4A1, CORO1C, COTL1, CPSF1, CSRP1, CYP26B1, DBI, DDAH1, DDB2, DGCR6L, DKC1, DSTN, DUSP1, DYSF,
ECHS1, EEF1B2, EEF1D, EIF2AK1, EIF3CL, EIF4A1, EIF6, ELAVL1, EMP3, ENC1, ENO1, EPHB4, EXT1, FABP5, FAU, FBN2, FHL1, FHL2, FIBP, FKBP1A, FLNA, FLNC, FSCN1, FTH1, FUT8,
GALNT2, GCSHP5, GJA1, GLRX, GPRC5A, GPX1, GPX4, GRB10, GSDME, GSTM1, GSTM2, GSTM4, GSTP1, H1-10, HDGF, HIF1A, HNRNPA1, HSP90AA1, HSPA8, HSPB1, HSPD1, ID1, IL18, IMPDH2, INHBA,
IRAK1, KLK6, KRT17, KRT18, KRT8, KRT81, LAMB3, LDHA, LDHB, LDOC1, LGALS3, LTA4H, LTBP2, MAGED1, MCM2, MDH2, MFAP2, MGST3, MRPL3, MTCH2, MTHFD1, MXI1, MXRA7, MYC, MYH9,
NDN, NDRG1, NEFL, NIPSNAP1, NME1, NME1-NME2, NME4, NNMT, NONO, NOP56, NPC2, NPM1, NUCLEOLIN, ODC1, PAICS, PDGFC, PEA15, PEBP1, PFKM, PFKP, PGK1, PHB2, PKM, PLP2, PLSCR3,
PODXL, POLR2E, PON2, PPA1, PPM1D, PRDX1, PRMT1, PRNP, PTOV1, QARS, RAB31, RACK1, RAN, RANBP1, RAP2B, RCN1, RNASET2, RPL10A, RPL12, RPL13, RPL14, RPL17, RPL18AP3, RPL19, RPL21,
RPL22, RPL23, RPL24, RPL29, RPL30, RPL32, RPL34, RPL35, RPL36, RPL36A, RPL4, RPL5, RPL7, RPL7A, RPL8, RPLP0, RPLP2, RPS10, RPS12, RPS14, RPS15A, RPS18, RPS19, RPS21, RPS23,
RPS26, RPS27L, RPS29, RPS3, RPS5, RPS7, RPS8, RRAS, RTL8C, RTN4, S100A10, S100A11, S100A2, S100A6, SEPTIN9, SERPINE1, SFN, SFRP1, SGK1, SH3BP4, SLC38A2, SMS, SNAI2, SNRPA, SNRPD2,
SNU13, SOD1, SOX4, SPARC, SPTAN1, SRI, SRM, SRPX, TAGLN2, TBCB, TGIF1, TMSB10, TNS3, TOMM7, TPI1, TPM1, TPM2, TPST2, TRAM1, TRAP1, TRIM28, TSPO, TUBB, TUBB3, TUBB4B,
TUFT1, TXNL4A, UCP2, UPP1, UQCR10, UQCRQ, USP22, VAPA, VAT1, VDAC3, VIM, WNT5A, YBX3, YWHAH, YWHAQ, ZFP36L1, ZNF395, ZYX
